Gene set: LJP006 BT20 3H-BMS-345541-10
Species: Homo sapiens
Database: Enrichr library LINCS L1000 Chem Pert
Set type: genes differentially expressed after treatment with a drug or compound
Resource: https://clue.io/

Up-regulated or higher (85):
- IGFBP2 (insulin like growth factor binding protein 2)
- CES1 (carboxylesterase 1)
- IFT57 (intraflagellar transport 57)
- SRD5A1 (steroid 5 alpha-reductase 1)
- CKB (creatine kinase B)
- TGM2 (transglutaminase 2)
- G0S2 (G0/G1 switch 2)
- PAPSS1 (3'-phosphoadenosine 5'-phosphosulfate synthase 1)
- ITGB1BP1 (integrin subunit beta 1 binding protein 1)
- COL4A5 (collagen type IV alpha 5 chain)
- FAM114A1 (family with sequence similarity 114 member A1)
- PEG10 (paternally expressed 10)
- COL8A2 (collagen type VIII alpha 2 chain)
- SLC26A2 (solute carrier family 26 member 2)
- CTSS (cathepsin S)
- ETV1 (ETS variant transcription factor 1)
- REXO2 (RNA exonuclease 2)
- PRKAR2B (protein kinase cAMP-dependent type II regulatory subunit beta)
- TUSC3 (tumor suppressor candidate 3)
- MAOB (monoamine oxidase B)
- C11orf71 (chromosome 11 open reading frame 71)
- MXRA7 (matrix remodeling associated 7)
- H2BC5 (H2B clustered histone 5)
- LTA4H (leukotriene A4 hydrolase)
- DPYSL2 (dihydropyrimidinase like 2)
- WFDC1 (WAP four-disulfide core domain 1)
- KCNMA1 (potassium calcium-activated channel subfamily M alpha 1)
- CD9 (CD9 molecule)
- OAT (ornithine aminotransferase)
- NUDT9 (nudix hydrolase 9)
- FCN1 (ficolin 1)
- KIF20A (kinesin family member 20A)
- FADS2 (fatty acid desaturase 2)
- PIP (prolactin induced protein)
- EGFL6 (EGF like domain multiple 6)
- COL6A1 (collagen type VI alpha 1 chain)
- S100A8 (S100 calcium binding protein A8)
- MAGEA3 (MAGE family member A3)
- NT5DC2 (5'-nucleotidase domain containing 2)
- NRIP3 (nuclear receptor interacting protein 3)
- CD14 (CD14 molecule)
- PAPSS2 (3'-phosphoadenosine 5'-phosphosulfate synthase 2)
- MEIS2 (Meis homeobox 2)
- SCPEP1 (serine carboxypeptidase 1)
- TMEM158 (transmembrane protein 158)
- LOXL2 (lysyl oxidase like 2)
- SMARCA1 (SNF2 related chromatin remodeling ATPase 1)
- SELENBP1 (selenium binding protein 1)
- H1-2 (H1.2 linker histone, cluster member)
- BCHE (butyrylcholinesterase)
- PRKACB (protein kinase cAMP-activated catalytic subunit beta)
- TUBA1A (tubulin alpha 1a)
- CSTA (cystatin A)
- MYH10 (myosin heavy chain 10)
- DDX3Y (DEAD-box helicase 3 Y-linked)
- APOD (apolipoprotein D)
- TTC3 (tetratricopeptide repeat domain 3)
- TMSB15A (thymosin beta 15A)
- DKK3 (dickkopf Wnt signaling pathway inhibitor 3)
- GSN (gelsolin)
- P4HA1 (prolyl 4-hydroxylase subunit alpha 1)
- MMP9 (matrix metallopeptidase 9)
- SPARC (secreted protein acidic and cysteine rich)
- FKBP1A (FKBP prolyl isomerase 1A)
- PXDN (peroxidasin)
- STEAP1 (STEAP family member 1)
- TPGS2 (tubulin polyglutamylase complex subunit 2)
- RDH11 (retinol dehydrogenase 11)
- ORM1 (orosomucoid 1)
- FKBP1B (FKBP prolyl isomerase 1B)
- CHI3L1 (chitinase 3 like 1)
- EIF1AY (eukaryotic translation initiation factor 1A Y-linked)
- SH3BGRL (SH3 domain binding glutamate rich protein like)
- RARRES2 (retinoic acid receptor responder 2)
- RAB13 (RAB13, member RAS oncogene family)
- NKX3-1 (NK3 homeobox 1)
- CCNA1 (cyclin A1)
- S100A9 (S100 calcium binding protein A9)
- AZGP1 (alpha-2-glycoprotein 1, zinc-binding)
- PYGL (glycogen phosphorylase L)
- RGCC (regulator of cell cycle)
- COL5A2 (collagen type V alpha 2 chain)
- ETS1 (ETS proto-oncogene 1, transcription factor)
- HSD17B4 (hydroxysteroid 17-beta dehydrogenase 4)
- HTRA1 (HtrA serine peptidase 1)

Down-regulated or lower (90):
- F3 (coagulation factor III, tissue factor)
- TGFBR2 (transforming growth factor beta receptor 2)
- PTGES (prostaglandin E synthase)
- AKR1C3 (aldo-keto reductase family 1 member C3)
- HMOX1 (heme oxygenase 1)
- UCP2 (uncoupling protein 2)
- STC2 (stanniocalcin 2)
- KCNK1 (potassium two pore domain channel subfamily K member 1)
- CLEC3B (C-type lectin domain family 3 member B)
- ARAP2 (ArfGAP with RhoGAP domain, ankyrin repeat and PH domain 2)
- CLIC3 (CLIC family member 3)
- TIPARP (TCDD inducible poly(ADP-ribose) polymerase)
- PTGER4 (prostaglandin E receptor 4)
- FOSL1 (FOS like 1, AP-1 transcription factor subunit)
- AKR1B10 (aldo-keto reductase family 1 member B10)
- BRPF1 (bromodomain and PHD finger containing 1)
- KYNU (kynureninase)
- KLK6 (kallikrein related peptidase 6)
- MAT2A (methionine adenosyltransferase 2A)
- PIK3R1 (phosphoinositide-3-kinase regulatory subunit 1)
- FOXJ3 (forkhead box J3)
- TBP (TATA-box binding protein)
- GRIA2 (glutamate ionotropic receptor AMPA type subunit 2)
- SMAD3 (SMAD family member 3)
- GATA3 (GATA binding protein 3)
- FBXL12 (F-box and leucine rich repeat protein 12)
- PPIF (peptidylprolyl isomerase F)
- DCX (doublecortin)
- CD24 (CD24 molecule)
- KLF4 (KLF transcription factor 4)
- DNAJB9 (DnaJ heat shock protein family (Hsp40) member B9)
- KLK10 (kallikrein related peptidase 10)
- YTHDF1 (YTH N6-methyladenosine RNA binding protein F1)
- WTAP (WT1 associated protein)
- PTCH1 (patched 1)
- BAG5 (BAG cochaperone 5)
- PTX3 (pentraxin 3)
- REG1A (regenerating family member 1 alpha)
- PLAGL2 (PLAG1 like zinc finger 2)
- LIPT1 (lipoyltransferase 1)
- XBP1 (X-box binding protein 1)
- CDKN1B (cyclin dependent kinase inhibitor 1B)
- LMO2 (LIM domain only 2)
- ID1 (inhibitor of DNA binding 1)
- DEFA5 (defensin alpha 5)
- EZR (ezrin)
- CLTB (clathrin light chain B)
- DNAJB1 (DnaJ heat shock protein family (Hsp40) member B1)
- ITGB4 (integrin subunit beta 4)
- TXNDC9 (thioredoxin domain containing 9)
- NRIP1 (nuclear receptor interacting protein 1)
- CXCL14 (C-X-C motif chemokine ligand 14)
- TFPI (tissue factor pathway inhibitor)
- TFF1 (trefoil factor 1)
- GPRC5A (G protein-coupled receptor class C group 5 member A)
- TSC22D2 (TSC22 domain family member 2)
- RNASET2 (ribonuclease T2)
- FZD7 (frizzled class receptor 7)
- GRB7 (growth factor receptor bound protein 7)
- RAE1 (ribonucleic acid export 1)
- IER5 (immediate early response 5)
- CDCA4 (cell division cycle associated 4)
- MET (MET proto-oncogene, receptor tyrosine kinase)
- WEE1 (WEE1 G2 checkpoint kinase)
- CYBA (cytochrome b-245 alpha chain)
- ZNF443 (zinc finger protein 443)
- HSPA8 (heat shock protein family A (Hsp70) member 8)
- CEMIP (cell migration inducing hyaluronidase 1)
- CXCL12 (C-X-C motif chemokine ligand 12)
- SPEN (spen family transcriptional repressor)
- CDKN1A (cyclin dependent kinase inhibitor 1A)
- PHLDA1 (pleckstrin homology like domain family A member 1)
- SLC7A1 (solute carrier family 7 member 1)
- MAFB (MAF bZIP transcription factor B)
- DUSP5 (dual specificity phosphatase 5)
- CYTH1 (cytohesin 1)
- MSX2 (msh homeobox 2)
- SCAF8 (SR-related CTD associated factor 8)
- ZFP36L2 (ZFP36 like 2 zinc finger CCCH-type)
- NET1 (neuroepithelial cell transforming 1)
- RGS2 (regulator of G protein signaling 2)
- SLC6A14 (solute carrier family 6 member 14)
- AOC1 (amine oxidase copper containing 1)
- CDC25A (cell division cycle 25A)
- SUV39H1 (SUV39H1 histone lysine methyltransferase)
- EIF5 (eukaryotic translation initiation factor 5)
- DUSP4 (dual specificity phosphatase 4)
- GDF15 (growth differentiation factor 15)
- DKK1 (dickkopf Wnt signaling pathway inhibitor 1)
- PER2 (period circadian regulator 2)
